Organism: Homo sapiens
Source: Enrichr library LINCS L1000 Chem Pert
Set type: genes differentially expressed after treatment with a drug or compound
Resource: https://clue.io/

Up-regulated or higher (129):
- DDR2 (discoidin domain receptor tyrosine kinase 2)
- HSD17B11 (hydroxysteroid 17-beta dehydrogenase 11)
- MLLT11 (MLLT11 transcription factor 7 cofactor)
- EP300 (EP300 lysine acetyltransferase)
- BNC2 (basonuclin zinc finger protein 2)
- ERG (ETS transcription factor ERG)
- ASPN (asporin)
- MEST (mesoderm specific transcript)
- APOE (apolipoprotein E)
- SIKE1 (suppressor of IKBKE 1)
- ETAA1 (ETAA1 activator of ATR kinase)
- CFH (complement factor H)
- ANKRD12 (ankyrin repeat domain 12)
- CGGBP1 (CGG triplet repeat binding protein 1)
- SLC35F2 (solute carrier family 35 member F2)
- PLS1 (plastin 1)
- CYLD (CYLD lysine 63 deubiquitinase)
- GATA3 (GATA binding protein 3)
- ANKRD2 (ankyrin repeat domain 2)
- CLN3 (CLN3 lysosomal/endosomal transmembrane protein, battenin)
- DPM2 (dolichyl-phosphate mannosyltransferase subunit 2, regulatory)
- LINC00574 (long independently transcribed non-coding RNA 574)
- CBLL1 (Cbl proto-oncogene like 1)
- EPCAM (epithelial cell adhesion molecule)
- PSMC6 (proteasome 26S subunit, ATPase 6)
- PKP3 (plakophilin 3)
- PDLIM1 (PDZ and LIM domain 1)
- PRKAG2 (protein kinase AMP-activated non-catalytic subunit gamma 2)
- CRYGC (crystallin gamma C)
- APIP (APAF1 interacting protein)
- MNAT1 (MNAT1 component of CDK activating kinase)
- CAPRIN1 (cell cycle associated protein 1)
- IQGAP1 (IQ motif containing GTPase activating protein 1)
- ATP5MJ (ATP synthase membrane subunit j)
- ERLIN1 (ER lipid raft associated 1)
- JUN (Jun proto-oncogene, AP-1 transcription factor subunit)
- CCNA2 (cyclin A2)
- CD55 (CD55 molecule (Cromer blood group))
- TTC23 (tetratricopeptide repeat domain 23)
- ASIC2 (acid sensing ion channel subunit 2)
- CCL5 (C-C motif chemokine ligand 5)
- CALHM2 (calcium homeostasis modulator family member 2)
- ABHD2 (abhydrolase domain containing 2, acylglycerol lipase)
- PLXNA1 (plexin A1)
- CAPN1 (calpain 1)
- ERC2 (ELKS/RAB6-interacting/CAST family member 2)
- BABAM2 (BRISC and BRCA1 A complex member 2)
- CHRM5 (cholinergic receptor muscarinic 5)
- ZSCAN18 (zinc finger and SCAN domain containing 18)
- ARID5B (AT-rich interaction domain 5B)
- DHRS12 (dehydrogenase/reductase 12)
- SLC30A10 (solute carrier family 30 member 10)
- DHRS2 (dehydrogenase/reductase 2)
- STX1A (syntaxin 1A)
- AMZ2 (archaelysin family metallopeptidase 2)
- FOXO4 (forkhead box O4)
- CENPN (centromere protein N)
- CEP97 (centrosomal protein 97)
- GAR1 (GAR1 ribonucleoprotein)
- AKT1 (AKT serine/threonine kinase 1)
- CUL5 (cullin 5)
- PLXDC1 (plexin domain containing 1)
- ADAMTS7 (ADAM metallopeptidase with thrombospondin type 1 motif 7)
- CALU (calumenin)
- AASS (aminoadipate-semialdehyde synthase)
- CCR3 (C-C motif chemokine receptor 3)
- MELK (maternal embryonic leucine zipper kinase)
- ARTN (artemin)
- CASP10 (caspase 10)
- ADH5 (alcohol dehydrogenase 5 (class III), chi polypeptide)
- BLK (BLK proto-oncogene, Src family tyrosine kinase)
- ASRGL1 (asparaginase and isoaspartyl peptidase 1)
- STK10 (serine/threonine kinase 10)
- CASP6 (caspase 6)
- CREB1 (cAMP responsive element binding protein 1)
- SPAG7 (sperm associated antigen 7)
- SNCA (synuclein alpha)
- EIF1AX (eukaryotic translation initiation factor 1A X-linked)
- CALM1 (calmodulin 1)
- RETREG2 (reticulophagy regulator family member 2)
- ELL (elongation factor for RNA polymerase II)
- CACNA1I (calcium voltage-gated channel subunit alpha1 I)
- ALDH6A1 (aldehyde dehydrogenase 6 family member A1)
- AKAP13 (A-kinase anchoring protein 13)
- GPER1 (G protein-coupled estrogen receptor 1)
- KAT6A (lysine acetyltransferase 6A)
- PIGB (phosphatidylinositol glycan anchor biosynthesis class B)
- API5 (apoptosis inhibitor 5)
- RNASEH2A (ribonuclease H2 subunit A)
- CD81 (CD81 molecule)
- CRB1 (crumbs cell polarity complex component 1)
- UBE2J1 (ubiquitin conjugating enzyme E2 J1)
- ADCYAP1 (adenylate cyclase activating polypeptide 1)
- CDHR1 (cadherin related family member 1)
- REX1BD (required for excision 1-B domain containing)
- NTRK2 (neurotrophic receptor tyrosine kinase 2)
- ASCC3 (activating signal cointegrator 1 complex subunit 3)
- VIPAS39 (VPS33B interacting protein, apical-basolateral polarity regulator, spe-39 homolog)
- CASKIN2 (CASK interacting protein 2)
- TMEM258 (transmembrane protein 258)
- C5 (complement C5)
- CRYGA (crystallin gamma A)
- ATP5PD (ATP synthase peripheral stalk subunit d)
- ZSCAN2 (zinc finger and SCAN domain containing 2)
- CTF1 (cardiotrophin 1)
- SNX6 (sorting nexin 6)
- SPINK2 (serine peptidase inhibitor Kazal type 2)
- APEH (acylaminoacyl-peptide hydrolase)
- ZSWIM1 (zinc finger SWIM-type containing 1)
- AQP5 (aquaporin 5)
- BLNK (B cell linker)
- CLDN8 (claudin 8)
- PTK2B (protein tyrosine kinase 2 beta)
- EPN2 (epsin 2)
- CHCHD7 (coiled-coil-helix-coiled-coil-helix domain containing 7)
- CDC14A (cell division cycle 14A)
- CRYGB (crystallin gamma B)
- AP3S2 (adaptor related protein complex 3 subunit sigma 2)
- CDKN2D (cyclin dependent kinase inhibitor 2D)
- EHMT1 (euchromatic histone lysine methyltransferase 1)
- NUBP2 (NUBP iron-sulfur cluster assembly factor 2, cytosolic)
- ATP2A3 (ATPase sarcoplasmic/endoplasmic reticulum Ca2+ transporting 3)
- ANXA2P1 (annexin A2 pseudogene 1)
- CCDC144A (coiled-coil domain containing 144A)
- AAGAB (alpha and gamma adaptin binding protein)
- ECHS1 (enoyl-CoA hydratase, short chain 1)
- SYNGR3 (synaptogyrin 3)
- ESYT1 (extended synaptotagmin 1)
- AKT3 (AKT serine/threonine kinase 3)

Down-regulated or lower (37):
OR7C1, CUL9, LPGAT1, H2AC4, GUCY1A2, CABIN1, HS6ST1, FXYD7, ADAMTS6, IKBKE, HLA-DRA, TPD52L2, BCL6, BSPRY, CNOT4, CPNE6, FZD7, ARL1, MYO1F, HTR2C, H2AC6, PEA15, COX5B, DLEC1, IGFALS,
EED, SRC, ADGRE3, HTR3A, AGER, GRAMD4, RFX5, DPP6, ARSD, CPOX, TBX10, ARL6IP1

Set: CPC019 VCAP 24H-BRD-K83816656-10.0
